# MAP2K4 siRNA 48 hrs GSE53668 mcf7:237

Organism: Homo sapiens
Source: Enrichr library MCF7 Perturbations from GEO
Set type: genes differentially expressed in MCF7 cells after a perturbation
Resource: http://www.ncbi.nlm.nih.gov/geo/

Up-regulated or higher (286):
AARS1, ACTB, ACTG1, ADI1, AIMP2, AKR1C1, AKR1C2, AMIGO2, ANP32E, ANXA9, ARL6IP1, ARL6IP5, ARMCX1, ARMCX6, ARPC3, ASS1, ATIC, ATP5F1C, ATP5ME, ATP5PD, ATP5PO, B2M, BAMBI, BASP1, BCAS2,
BCLAF1, BEX3, BLVRB, CAMLG, CBX1, CCT3, CCT8, CD24, CDK4, CETN3, CHAC2, CHCHD1, CHCHD2, CKS1B, CLDN7, CMC1, CMSS1, COPS6, COX6C, COX7A2, COX7B, COX7C, CSE1L, CYB561, CYCS,
DARS1, DBI, DCAF6, DDRGK1, DDX1, DECR1, DLD, DLST, DNTTIP2, DUT, ECHS1, EEF1A1, EEF1A1P9, EEF1G, EEF2, EEIG2, EIF3E, EIF4A1, EIF4A2, EIF4H, ERP29, EXOSC8, FAM217B, FKBP3, FTH1,
GAPDH, GGCT, GGH, GLA, GNG5, GPD1L, GPI, GPX4, GSTO1, GTF3C6, H1-2, H2AC6, H2AZ1, H2BC12, H2BC12L, H2BC5, H2BC9, H3P6, HARS2, HDAC1, HEATR6, HEXB, HINT1, HMGB1, HMGB2,
HMGB3, HMGN1, HMGN2, HMGN3, HNRNPA1, HNRNPA1P10, HNRNPA2B1, HNRNPA3, HSBP1, HSP90B1, HSPA5, HSPD1, IARS1, IARS2, IDH1, IER3, IFITM3, ILF2, IMMT, INTS8, IRX3, KARS1, KPNB1, KRT18, KYNU,
LAMTOR1, LASP1, LDHA, LDOC1, LGALS1, LINC00052, LMNB1, LOC100506847, LRR1, LXN, LYSET, MAGOH, MCM2, MCM6, MELK, MEST, METAP1, MORF4L1, MPHOSPH10, MRFAP1, MRPL15, MRPL22, MRPL3, MRPL9, MRPS21,
MRPS24, MSMB, MT-ATP6, MT-CO2, MT-ND6, MT1HL1, MT1X, MT2A, MTCH2, MTHFD1, MZT2A, NACA, NAE1, NAP1L1, NDUFB5, NDUFB9, NDUFC1, NDUFS6, NDUFS8, NFKBIA, NICOL1, NME1-NME2, NUP107, NUP37, PCNA,
PDCD10, PDCL3P4, PEBP1, PHB2, PIR, PLK2, PLP2, PMPCB, PNPT1, PPIF, PRDX4, PRR11, PRR13, PSMA4, PSMB5, PSMB6, PSMC6, PSMD10, PSME1, PSME2, PTGES3, PTMA, PTTG1, QARS, QPRT,
RAB13, RAD51C, RAN, RAP1B, RASGRP1, RFC4, RPA3, RPL12, RPL17, RPL21, RPL23A, RPL24, RPL3, RPL30, RPL34, RPL36A, RPL36AL, RPL37A, RPL39, RPL4, RPL41, RPL8, RPLP0P6, RPLP2, RPS13,
RPS16, RPS18, RPS2, RPS20, RPS23, RPS25, RPS27A, RPS3A, RPS5, RPS9, SDCBP, SDHAP1, SEC11A, SEC31A, SEM1, SERF2, SERPINH1, SKA2, SLC25A5, SMIM15, SNHG1, SNHG19, SNHG6, SNHG8, SNRPD2,
SNRPD3, SNRPE, SPCS2P4, SPPL2A, SRP9, SRSF1, SRSF7, SULF1, TBCA, TDP2, TFF1, TMEM106C, TMEM14A, TMEM14B, TMEM167A, TMSB10, TPM1, TPT1, TRIM16, TRIP13, TUBA1C, TUBD1, UBA52, UBB, UBC,
UBE2T, UFC1, UNG, UQCRB, UQCRFS1, UTP3, WAC-AS1, WDR12, YWHAG, ZFAS1, ZNF146

Down-regulated or lower (314):
ABHD17C, ACLY, ADIPOR1, ADRM1, AGR2, AGR3, AHSA1, AMOTL2, AREG, ARF4, ARPC2, ATOSA, ATP5MG, ATP6AP1, ATP6V0B, ATP6V0D1, ATP6V1A, ATP6V1F, ATP6V1G1, AUP1, BMP7, BRI3BP, BRK1, BTBD1, BUB3,
BZW1, C19orf33, C19orf53, CA2, CAP1, CAPNS1, CAPZA1, CAPZB, CAV1, CCND1, CD81, CDH1, CDIPT, CDKN1A, CDKN1B, CEBPB, CELSR2, CETN2, CFL1, CHMP2B, CIAO2A, CKS2, CLU, CNIH1, COL21A1,
COX6B1, COX7A2L, COX8A, CSNK2B, CTBP2, CTSD, CXXC5, CYC1, CYP1B1, DHX40, DIABLO, DNAJA1, DNAJB1, DNAJB6, DPM1, DSP, DUSP1, DUSP4, DYNLL2, DYNLT1, DYNLT3, EBPL, EEF1B2, EFR3A, EGR3,
EIF3CL, ELF1, ELOVL7, EMC4, EMP2, ENOPH1, EPCAM, ERH, ERRFI1, ETF1, ETFA, FAM8A1, FBP1, FIS1, FOXC1, FUBP3, FXYD3, GDF15, GHITM, GLO1, GLUL, GNB2, GNG10, GPRC5A, GRB2,
GRHL1, GRN, GSKIP, GTPBP4, HACD2, HIF1A, HPCAL1, HSP90AB1, HSPA1A, HSPA1B, HSPA8, HSPB1, HSPH1, ID1, ID2, ID3, IER5, IGF1R, IRF2BPL, ITGAV, ITGB1, JTB, JUND, JUP, KLF10,
KLF4, KTN1, LAMP2, LAPTM4A, LAPTM4B, LCOR, LEMD3, LOC728825, LONRF2, LRATD2, LUZP6, LYSMD2, MAL2, MAN1A1, MAP1LC3B, MAP2K4, MAP3K1, MCM3, MED13, METTL2A, MFSD1, MGP, MICU2, MIF, MIR1244-3,
MLF2, MMADHC, MOB1A, MOB4, MREG, MRPL33, MRPL49, MTCH1, MTHFD2, MYC, MYL12B, NBPF10, NBPF14, NBPF15, NBPF9, NCOA3, NCOA4, NDUFAB1, NDUFB3, NDUFB4, NDUFC2, NELFCD, NET1, NMD3, NPTN,
NQO1, NRCAM, NRIP1, NUCLEOLIN, ODC1, PABIR2, PABPC3, PAPSS2, PEDS1, PERP, PFDN4, PGRMC1, PIM3, PMEPA1, POLE3, POLR2J, POMP, PPM1B, PPM1D, PPP1R15B, PPP2CA, PPT1, PRKAR1A, PRMT6, PRSS23,
PSMA6, PTP4A2, PTTG1IP, RAB10, RAB31, RAC1, RBM3, RHPN2, RIOK3, RNASEH2A, RNF11, RNF114, RNF139, RNF149, RNPS1, RPL26, RPL28, RPL29, RPL35, RPL6, RPN1, RPN2, RPS14P3, RPS17, RPS29,
RRM2, RXRA, S100A10, S100A13, S100A6, S100P, SAT1, SBDS, SCAF8, SCUBE2, SDC4, SEC16A, SEC61B, SEMA3C, SEPHS2, SERINC1, SERINC3, SERINC5, SETD1B, SETP4, SLC1A5, SLC38A2, SLC39A6, SLC6A14, SMIM14,
SNRPB2, SPINT2, SRP14, SRSF9, SSR2, SSR4, STARD7, STIP1, STK24, STRAP, SUCO, SYNGR2, SYPL1, SYTL2, TAF7, TALDO1, TCEAL3, TERF2IP, TES, TGFBI, TIMCC, TIMP1, TIMP3, TIPARP, TM9SF2,
TMED10, TMED2, TMEM135, TMEM192, TMEM64, TMX1, TNFRSF12A, TOB1, TOMM20, TOMM5, TOP2B, TP53INP1, TPI1, TSPYL1, TUBG1, TUFT1, UBA2, UBL3, UBQLN1, UGCG, UGDH, UQCR10, UQCR11, UQCRH, USP10,
USP32P2, VAMP7, VDAC2, VEZF1, VPS25, WDR45B, WDR82, XBP1, YBX3, YWHAB, YWHAZ, ZFAND2A, ZNF217, ZSWIM6

Study: GSE53668
